Organism: Homo sapiens
Source: Harmonizome dataset LINCS L1000 CMAP CRISPR Knockout Consensus Signatures
Set type: gene perturbation
Association: gene-gene associations by differential expression of gene A following perturbation of gene B
Measurement: gene expression by L1000 assay

Increased expression (249):
TM9SF3, LGALS4, LGALS13, PUF60, ALCAM, FCGBP, RNASET2, SERPINA3, RPS4Y1, EIF1AY, FABP7, PMP2, TSPAN8, PDCD4, DIRAS3, GPX2, DDX11, ASCL1, PTPRN2, DPYSL3, AKR1B10, KDM5D, CTNNB1, TFF3, BEX1,
TFPI, ADH1C, DOK5, GSTM3, ATP10B, TMEM176A, OXTR, BTK, USP7, TMEM176B, HOXA5, CLCA1, DCXR, CLDN8, PADI2, ARHGAP15, MTMR11, THYN1, TMEM255A, SATB2, SLC67A1, ADAM28, RBM34, ARL6IP1, GATA6,
MATN2, CSPG5, ASH2L, SLC4A4, APOC2, AK4, SORD, TSPAN3, SYT17, LEFTY1, SST, NCAN, CDH1, CFI, RGS10, DYNLRB1, ANXA5, CRABP1, NPTX2, ECI2, MARCKSL1, GALNT10, OPHN1, RAB11FIP1, CFH,
MAP2K5, CDH2, SLC15A2, GPR183, UGT2B15, AOC1, F3, S100A10, ITM2C, FBP1, F8, PID1, MSLN, DHCR24, FABP1, VWA5A, EEF1D, GRAMD1C, LINC00623, TCTN2, PLSCR4, PITX3, NEBL, ANOS1, PLP1,
SMAD2, RPL26L1, SEMA5A, TTC1, RUVBL1, ARHGAP19, GAA, PLGRKT, EIF4EBP1, ICAM3, ABCG2, NEDD9, EMP2, PEX2, GLDC, APOC1, DDX3Y, DYRK4, OLFML3, RUBCNL, CDCA4, DEFB1, GAP43, AZIN1, ACAT2,
GPM6A, HMGCS2, UGT2B28, IQGAP2, ID4, ARL3, TMEM9B, PRR7, PDIA3, SPON1, POLR2I, EIF5A, FGF1, CAPG, CX3CR1, MAP2K6, HEY1, AQP4, DMAC2L, EPHB2, ANO10, GSTO1, NUDT21, HSBP1, MT1H,
NLGN4X, NOX1, COMMD9, MAOB, AHNAK, HSD17B4, RGS1, GMFG, LY86, HSPA8, LPXN, ANXA6, CSRP1, SLC6A1, RPP30, SPINK1, NDP, ERLIN2, TMEM14A, CLIC5, SPINK4, ETNPPL, SLC35A5, ITIH2, JPT1,
SFPQ, CRYBG1, LAPTM5, GLOD4, PEG3, TXNL1, DAXX, LRP4, SRR, UGT2B17, TRIM36, COMMD10, KCNQ1, CSTPP1, PIPOX, CTNND1, WASHC3, PCYOX1L, RPS14P3, R3HDM2, MT1HL1, ASRGL1, MACIR, PRKCA, MRPL52,
WBP1L, SAT1, ACSL5, MS4A12, EPS8L3, FMO5, ARID4A, PTTG1, CGRRF1, TSPAN31, BCAS1, PLLP, GUCY2C, GREB1, TAGLN2, MT1F, F12, RNASE6, SERPINA5, BATF3, DUOX2, ARF6, AREG, HMGB2, CHI3L1,
LCP1, CCK, KIF5C, EIF4A3, RPP40, NES, SLC26A3, MOCS2, PCSK1N, GEMIN2, FTH1, TM4SF1, IMPDH2, SUCLG2, LRRC17, TCEAL2, CEACAM7, RIMBP2, CDH17, KIF1A, PTDSS1, A2M, DLK1, CPS1

Decreased expression (249):
S100A9, S100A8, DNMT3A, LTF, CRISP3, CEACAM6, TACSTD2, GNA11, S100A12, TFPI2, XIC, ACSL1, SLC6A8, PERP, BRD4, S100P, MAP7, CUX1, CXCL1, MX1, FAM13A, CD40, WASF1, CSRP2, PPL,
NIBAN1, MMP9, ADM, SPOCK1, CITED2, PAX5, NXN, TGFB1, CHGB, SEMA3C, MCOLN1, PKD2, ZNF91, DEFA4, PILRB, CST7, KCNK3, CLGN, PRDX2, COL15A1, GPNMB, GALNT14, MAGEA3, CAV1, ALDH1A2,
JUP, CEACAM8, ASS1, LYPD3, DPT, SMAD7, TATDN2, IFI44L, CPB1, OAS3, AKAP9, OSBPL10, HCP5, MN1, SPON2, MXRA7, DNM1L, KRT17, SERPINB2, KLHL21, EIF2AK3, HOXC6, XAF1, AKR1B1, CXCL11,
SFRP1, FBLN1, TRIB3, RCAN2, XCL1, CXCL13, STK39, PKM, COL4A5, CYP26B1, TIMP3, LY6E, LAMB1, BSG, MET, CDC34, PLEKHA1, PXDN, KAZN, CLCA2, SLC38A1, PRKACB, MAF, TLN1, MAN1A1,
PEG10, CSAD, JAK1, KLHL24, RHOB, SOCS1, TBL1X, IGF2R, COX7A1, PCOLCE2, ENPP2, HBD, TPD52L1, CXCL8, PHACTR2, DCLK1, ZSWIM8, CHD9, TGFBI, SOD2, INPP5A, CALD1, COBLL1, MFAP5, TAP1,
MMP8, TSPAN13, LRP5, PLBD1, CTSA, CROCCP2, TPD52L2, SLC31A2, UCKL1, SMC1A, TCF4, YBX3, WASL, POLR2D, IL1RN, ANPEP, NBPF10, TMEM158, CAV2, CHN1, LAMA5, HIC2, STAM, SLC6A15, GLS,
ISG15, PDPK1, TNFRSF25, PMP22, KRT7, HLA-C, PTPN13, COCH, ZNF512B, MORC2, NFATC3, FHL1, PROM1, CAMP, TULP3, DEPTOR, GOLGA8A, CXCL9, KRT16, FASN, G0S2, COL6A2, GZMA, USP36, RSAD2,
PIK3CA, DYNLL1, ADARB1, GNG11, AMOTL2, ATF7IP, ABCG1, BPI, SPRR1B, PTK2, KLF11, ARNT2, GYS1, LOX, RASGRP1, MBNL2, GABRE, PLEKHM1, ANKRD11, IL32, NBEA, SLCO4A1, PIEZO1, BCL7A, IL1B,
ARPP21, IDO1, ACTN4, RNF144A, AQP3, CTPS1, KLF13, ST18, ANKRD36, HSPG2, FN1, SVIL, NAPA, VARS1, WIPI1, SIX2, SETBP1, GUCY1A1, BCL2L2, MGAM, SLC25A6, RND3, ZNF423, MIR22HG, ASNS,
RFTN1, NCKAP1, PCNA, CHST12, CDA, STAT1, SMTN, ADGRF5, PLVAP, RRAGD, PKD1, TCF7L1, TNFAIP6, MLXIP, ZNF750, UPK1B, NPY, ANXA3, FNDC3B, PLK2, KTN1, EIF3B, HLA-F, CXCL10

Set: VNN1
Link: https://ncbi.nlm.nih.gov/gene/8876
